# CRCGN017_MCF10A.WT.HP_24H:M14

Organism: Homo sapiens
Source: Harmonizome dataset Carcinogenome Chemical Perturbation Carcinogenicity Signatures
Set type: small molecule perturbation
Association: gene-small molecule perturbation associations by differential expression of gene following small molecule perturbation
Measurement: gene expression by L1000 assay

2-amino-5-(5-nitro-2-furyl)-1,3,4-oxadiazole 33.32 um perturbation at 24 h in MCF10A.WT.HP (Carcinogenome)

Increased expression (34):
MYLK STK10 AGL CXCR4 GFOD1 MNAT1 HBA1 ACAA1 HBB TPGS1 GRB10 VAV3 GPS1 ACLY SNX11 PRPF8 TIAM1 VAMP5 DUS1L MAPKAPK2 CEBPD CNRIP1 TSPYL5 APH1A PPP3CC
DYNLT1 ABCB6 HMOX1 ACTN4 VPS4A AKTIP GNB2 MOGAT1 DHCR7

Decreased expression (45):
- GDF15 (growth differentiation factor 15)
- HSPA8 (heat shock protein family A (Hsp70) member 8)
- PCCB (propionyl-CoA carboxylase subunit beta)
- HAT1 (histone acetyltransferase 1)
- HMG20B (high mobility group 20B)
- TRAPPC3 (trafficking protein particle complex subunit 3)
- VDAC1 (voltage dependent anion channel 1)
- DNAJA3 (DnaJ heat shock protein family (Hsp40) member A3)
- ATP6V1D (ATPase H+ transporting V1 subunit D)
- ETFB (electron transfer flavoprotein subunit beta)
- KIF20A (kinesin family member 20A)
- SGK1 (serum/glucocorticoid regulated kinase 1)
- GLB1L2 (galactosidase beta 1 like 2)
- HS2ST1 (heparan sulfate 2-O-sulfotransferase 1)
- PSRC1 (proline and serine rich coiled-coil 1)
- VTI1B (vesicle transport through interaction with t-SNAREs 1B)
- ADGRL1 (adhesion G protein-coupled receptor L1)
- MRPS15 (mitochondrial ribosomal protein S15)
- CNMD (chondromodulin)
- EIF3L (eukaryotic translation initiation factor 3 subunit L)
- TLE1 (TLE family member 1, transcriptional corepressor)
- LRPAP1 (LDL receptor related protein associated protein 1)
- UGGT2 (UDP-glucose glycoprotein glucosyltransferase 2)
- LAX1 (lymphocyte transmembrane adaptor 1)
- MFSD12 (major facilitator superfamily domain containing 12)
- ZRSR2 (zinc finger CCCH-type, RNA binding motif and serine/arginine rich 2)
- BSG (basigin (Ok blood group))
- KRT14 (keratin 14)
- ROBO3 (roundabout guidance receptor 3)
- ALDH1A2 (aldehyde dehydrogenase 1 family member A2)
- SYTL3 (synaptotagmin like 3)
- CDK1 (cyclin dependent kinase 1)
- GPC3 (glypican 3)
- UFD1 (ubiquitin recognition factor in ER associated degradation 1)
- RNASE6 (ribonuclease A family member 6)
- CD1C (CD1c molecule)
- ASPHD1 (aspartate beta-hydroxylase domain containing 1)
- CD1E (CD1e molecule)
- ZFYVE26 (zinc finger FYVE-type containing 26)
- ANKRD10 (ankyrin repeat domain 10)
- SIK2 (salt inducible kinase 2)
- MRPS31 (mitochondrial ribosomal protein S31)
- NECAB2 (N-terminal EF-hand calcium binding protein 2)
- TTLL1 (TTL family tubulin polyglutamylase complex subunit L1)
- METTL9 (methyltransferase 9, His-X-His N1(pi)-histidine)
